# CPC018 A549 6H-gr 79236-10.0

Organism: Homo sapiens
Source: Enrichr library LINCS L1000 Chem Pert
Set type: genes differentially expressed after treatment with a drug or compound
Resource: https://clue.io/

Up-regulated or higher (64):
- LLPH (LLP homolog, long-term synaptic facilitation factor)
- IFT81 (intraflagellar transport 81)
- PPFIBP2 (PPFIB scaffold protein 2)
- ATXN2L (ataxin 2 like)
- DTNA (dystrobrevin alpha)
- DLEC1 (DLEC1 cilia and flagella associated protein)
- CUL4A (cullin 4A)
- ZNF362 (zinc finger protein 362)
- OLFML2B (olfactomedin like 2B)
- MEIS3P1 (Meis homeobox 3 pseudogene 1)
- TAF4 (TATA-box binding protein associated factor 4)
- KIF22 (kinesin family member 22)
- LILRB3 (leukocyte immunoglobulin like receptor B3)
- PRPF18 (pre-mRNA processing factor 18)
- CBLL1 (Cbl proto-oncogene like 1)
- NCR3 (natural cytotoxicity triggering receptor 3)
- HUNK (hormonally up-regulated Neu-associated kinase)
- IER3IP1 (immediate early response 3 interacting protein 1)
- TJAP1 (tight junction associated protein 1)
- NASP (nuclear autoantigenic sperm protein)
- CEP72 (centrosomal protein 72)
- RTN3 (reticulon 3)
- ADCY9 (adenylate cyclase 9)
- HNRNPA3 (heterogeneous nuclear ribonucleoprotein A3)
- TRPM3 (transient receptor potential cation channel subfamily M member 3)
- PTPN21 (protein tyrosine phosphatase non-receptor type 21)
- HAVCR1 (hepatitis A virus cellular receptor 1)
- JUN (Jun proto-oncogene, AP-1 transcription factor subunit)
- HUS1 (HUS1 checkpoint clamp component)
- LRP3 (LDL receptor related protein 3)
- UBR7 (ubiquitin protein ligase E3 component n-recognin 7)
- CLCNKB (chloride voltage-gated channel Kb)
- LMX1B (LIM homeobox transcription factor 1 beta)
- EHD2 (EH domain containing 2)
- MT1G (metallothionein 1G)
- NBR1 (NBR1 autophagy cargo receptor)
- MAP2K2 (mitogen-activated protein kinase kinase 2)
- XK (X-linked Kx blood group antigen, Kell and VPS13A binding protein)
- PPIC (peptidylprolyl isomerase C)
- TANC2 (tetratricopeptide repeat, ankyrin repeat and coiled-coil containing 2)
- BLTP2 (bridge-like lipid transfer protein family member 2)
- INF2 (inverted formin 2)
- BTF3P11 (basic transcription factor 3 pseudogene 11)
- CCKBR (cholecystokinin B receptor)
- IL16 (interleukin 16)
- PATJ (PATJ crumbs cell polarity complex component)
- PIGF (phosphatidylinositol glycan anchor biosynthesis class F)
- FGF14 (fibroblast growth factor 14)
- C11orf71 (chromosome 11 open reading frame 71)
- FAM234B (family with sequence similarity 234 member B)
- KTN1 (kinectin 1)
- NPM1 (nucleophosmin 1)
- ST8SIA3 (ST8 alpha-N-acetyl-neuraminide alpha-2,8-sialyltransferase 3)
- PPIA (peptidylprolyl isomerase A)
- COCH (cochlin)
- NOS2 (nitric oxide synthase 2)
- WASHC3 (WASH complex subunit 3)
- KRT19P2 (keratin 19 pseudogene 2)
- SEC63 (SEC63 protein translocation regulator)
- ITGA2B (integrin subunit alpha 2b)
- DPT (dermatopontin)
- CCR1 (C-C motif chemokine receptor 1)
- TM4SF1 (transmembrane 4 L six family member 1)
- MTMR7 (myotubularin related protein 7)

Down-regulated or lower (56):
- CCR3 (C-C motif chemokine receptor 3)
- ZNF821 (zinc finger protein 821)
- CASKIN2 (CASK interacting protein 2)
- GNA15 (G protein subunit alpha 15)
- ASGR2 (asialoglycoprotein receptor 2)
- B3GALT1 (beta-1,3-galactosyltransferase 1)
- CLN3 (CLN3 lysosomal/endosomal transmembrane protein, battenin)
- CDV3 (CDV3 homolog)
- MBNL1 (muscleblind like splicing regulator 1)
- PIP4K2B (phosphatidylinositol-5-phosphate 4-kinase type 2 beta)
- NMT1 (N-myristoyltransferase 1)
- PLXDC1 (plexin domain containing 1)
- ABCA6 (ATP binding cassette subfamily A member 6)
- HLTF (helicase like transcription factor)
- HADHA (hydroxyacyl-CoA dehydrogenase trifunctional multienzyme complex subunit alpha)
- SSTR3 (somatostatin receptor 3)
- CYLD (CYLD lysine 63 deubiquitinase)
- GCAT (glycine C-acetyltransferase)
- CCL19 (C-C motif chemokine ligand 19)
- CD81 (CD81 molecule)
- DKFZP547G183
- BLK (BLK proto-oncogene, Src family tyrosine kinase)
- GDI2 (GDP dissociation inhibitor 2)
- CUL4B (cullin 4B)
- GBP2 (guanylate binding protein 2)
- BBX (BBX high mobility group box domain containing)
- COPS8 (COP9 signalosome subunit 8)
- FAM184A (family with sequence similarity 184 member A)
- EP300 (EP300 lysine acetyltransferase)
- BTC (betacellulin)
- ENOX2 (ecto-NOX disulfide-thiol exchanger 2)
- ANKRD12 (ankyrin repeat domain 12)
- ANK1 (ankyrin 1)
- CCL5 (C-C motif chemokine ligand 5)
- AMZ2 (archaelysin family metallopeptidase 2)
- CCDC33 (coiled-coil domain containing 33)
- APOC4 (apolipoprotein C4)
- EHD1 (EH domain containing 1)
- ABCC3 (ATP binding cassette subfamily C member 3)
- ABCA5 (ATP binding cassette subfamily A member 5)
- SLC38A6 (solute carrier family 38 member 6)
- EIF1AX (eukaryotic translation initiation factor 1A X-linked)
- BRCA2 (BRCA2 DNA repair associated)
- CACNB1 (calcium voltage-gated channel auxiliary subunit beta 1)
- GNA11 (G protein subunit alpha 11)
- ADGRB3 (adhesion G protein-coupled receptor B3)
- BNC2 (basonuclin zinc finger protein 2)
- AGPAT4 (1-acylglycerol-3-phosphate O-acyltransferase 4)
- PLXNA1 (plexin A1)
- RFPL2 (ret finger protein like 2)
- SLC22A1 (solute carrier family 22 member 1)
- CRYGC (crystallin gamma C)
- AMT (aminomethyltransferase)
- ZNF91 (zinc finger protein 91)
- EHMT1 (euchromatic histone lysine methyltransferase 1)
- AGPAT3 (1-acylglycerol-3-phosphate O-acyltransferase 3)
